Organism: Homo sapiens
Source: Enrichr library LINCS L1000 Chem Pert
Set type: genes differentially expressed after treatment with a drug or compound
Resource: https://clue.io/

Up-regulated or higher (73):
- APBA1 (amyloid beta precursor protein binding family A member 1)
- HNRNPA3 (heterogeneous nuclear ribonucleoprotein A3)
- PAX4 (paired box 4)
- CRYGB (crystallin gamma B)
- CPD (carboxypeptidase D)
- AASS (aminoadipate-semialdehyde synthase)
- CTRL (chymotrypsin like)
- APC2 (APC regulator of Wnt signaling pathway 2)
- PTK2B (protein tyrosine kinase 2 beta)
- MPC2 (mitochondrial pyruvate carrier 2)
- FLJ42627 (uncharacterized LOC645644)
- ADCY2 (adenylate cyclase 2)
- ATP6V0E1 (ATPase H+ transporting V0 subunit e1)
- KLHL21 (kelch like family member 21)
- TANK (TRAF family member associated NFKB activator)
- NKAPD1 (NKAP domain containing 1)
- NTRK2 (neurotrophic receptor tyrosine kinase 2)
- AVEN (apoptosis and caspase activation inhibitor)
- ATXN7L1 (ataxin 7 like 1)
- BABAM2 (BRISC and BRCA1 A complex member 2)
- ARHGAP33 (Rho GTPase activating protein 33)
- RAP1GAP (RAP1 GTPase activating protein)
- ETAA1 (ETAA1 activator of ATR kinase)
- GABRR2 (gamma-aminobutyric acid type A receptor subunit rho2)
- ABCA4 (ATP binding cassette subfamily A member 4)
- SYNGR3 (synaptogyrin 3)
- C11orf71 (chromosome 11 open reading frame 71)
- ATP5MJ (ATP synthase membrane subunit j)
- BRAP (BRCA1 associated protein)
- CORO1A (coronin 1A)
- CASP10 (caspase 10)
- CCDC59 (coiled-coil domain containing 59)
- CRYGC (crystallin gamma C)
- ERAL1 (Era like 12S mitochondrial rRNA chaperone 1)
- ALDH4A1 (aldehyde dehydrogenase 4 family member A1)
- GRN (granulin precursor)
- ADH5 (alcohol dehydrogenase 5 (class III), chi polypeptide)
- CD7 (CD7 molecule)
- JUN (Jun proto-oncogene, AP-1 transcription factor subunit)
- STAMBP (STAM binding protein)
- B9D2 (B9 domain containing 2)
- GADD45B (growth arrest and DNA damage inducible beta)
- HOXB8 (homeobox B8)
- PRCP (prolylcarboxypeptidase)
- STIMATE (STIM activating enhancer)
- GHR (growth hormone receptor)
- SPAG7 (sperm associated antigen 7)
- CD300A (CD300a molecule)
- GTF2E2 (general transcription factor IIE subunit 2)
- TLCD3A (TLC domain containing 3A)
- MEST (mesoderm specific transcript)
- HBB (hemoglobin subunit beta)
- JMJD7 (jumonji domain containing 7)
- DFFB (DNA fragmentation factor subunit beta)
- DNAH6 (dynein axonemal heavy chain 6)
- IQGAP1 (IQ motif containing GTPase activating protein 1)
- CEP72 (centrosomal protein 72)
- C19orf53 (chromosome 19 open reading frame 53)
- ATP8A1 (ATPase phospholipid transporting 8A1)
- CDC25B (cell division cycle 25B)
- HLA-DMA (major histocompatibility complex, class II, DM alpha)
- PLCE1 (phospholipase C epsilon 1)
- COLGALT2 (collagen beta(1-O)galactosyltransferase 2)
- ESYT1 (extended synaptotagmin 1)
- DICER1 (dicer 1, ribonuclease III)
- RFX5 (regulatory factor X5)
- RHOV (ras homolog family member V)
- DCAF11 (DDB1 and CUL4 associated factor 11)
- APOE (apolipoprotein E)
- DCK (deoxycytidine kinase)
- ZC3H7B (zinc finger CCCH-type containing 7B)
- FAIM (Fas apoptotic inhibitory molecule)
- JPT2 (Jupiter microtubule associated homolog 2)

Down-regulated or lower (31):
NPC1, KRT10, ITM2B, MVB12B, HSPG2, LAMA4, TOX4, CLINT1, CHAT, PRAMEF11, COPS7B, LMX1B, OGT, KIF18B, API5, CNIH1, NPAS2, FBP2, DICER1, DDX18, CAD, AAGAB, RASGRF1, PODNL1, DMAC2,
PPP2R5D, NR4A3, GNL3L, OXCT1, BICD2, SULT1E1

Gene set: CPC009 VCAP 6H-BRD-K14788918-10.0
